LJP005 A549 24H-YM-201636-1.11
Homo sapiens, Enrichr library LINCS L1000 Chem Pert

Set type: genes differentially expressed after treatment with a drug or compound
Resource: https://clue.io/

Up-regulated or higher (38):
- SQLE (squalene epoxidase)
- DHCR24 (24-dehydrocholesterol reductase)
- CYP51A1 (cytochrome P450 family 51 subfamily A member 1)
- INSIG1 (insulin induced gene 1)
- FADS1 (fatty acid desaturase 1)
- CYP3A5 (cytochrome P450 family 3 subfamily A member 5)
- CCL4 (C-C motif chemokine ligand 4)
- GPNMB (glycoprotein nmb)
- ASAH1 (N-acylsphingosine amidohydrolase 1)
- HMGCR (3-hydroxy-3-methylglutaryl-CoA reductase)
- GNPDA1 (glucosamine-6-phosphate deaminase 1)
- ALDOC (aldolase, fructose-bisphosphate C)
- AHNAK2 (AHNAK nucleoprotein 2)
- ENO2 (enolase 2)
- VAT1 (vesicle amine transport 1)
- LPL (lipoprotein lipase)
- MAF (MAF bZIP transcription factor)
- ELOVL6 (ELOVL fatty acid elongase 6)
- SCD (stearoyl-CoA desaturase)
- RHOQ (ras homolog family member Q)
- VDAC1 (voltage dependent anion channel 1)
- SLC2A6 (solute carrier family 2 member 6)
- MSMO1 (methylsterol monooxygenase 1)
- KLF6 (KLF transcription factor 6)
- BEX3 (brain expressed X-linked 3)
- SPON1 (spondin 1)
- PRUNE2 (prune homolog 2 with BCH domain)
- HMGCS1 (3-hydroxy-3-methylglutaryl-CoA synthase 1)
- HSPA6 (heat shock protein family A (Hsp70) member 6)
- HTATIP2 (HIV-1 Tat interactive protein 2)
- FDFT1 (farnesyl-diphosphate farnesyltransferase 1)
- CYP1B1 (cytochrome P450 family 1 subfamily B member 1)
- AMDHD2 (amidohydrolase domain containing 2)
- LDLR (low density lipoprotein receptor)
- CD36 (CD36 molecule (CD36 blood group))
- IGF2R (insulin like growth factor 2 receptor)
- LGALS4 (galectin 4)
- PLXNC1 (plexin C1)

Down-regulated or lower (43):
ABCC5, ACTA2, ADD3, AREG, ARHGDIB, CCN2, CDH11, CDH3, CEACAM6, COL1A2, COL3A1, COL5A2, COL6A3, CP, CTSZ, DDX21, DKK1, EFHD1, ENC1, GPRC5A, HOXB7, HOXD1, HP, IGFBP5, LPAR1,
MAPK13, MARCKSL1, MTUS1, PDE4B, PTX3, RAPGEF5, RGS4, SELENBP1, SERPINA3, SPOCK1, SRGN, SULF1, TFPI2, TGM2, TM4SF1, TMEM47, TOP1, VCAN
